# Canagliflozin (hemihydrate)_SNU-423

Organism: Homo sapiens
Source: Harmonizome dataset Tahoe Therapeutics Tahoe 100M Perturbation Atlas
Set type: drug perturbation
Association: gene-drug perturbation associations by differential expression of gene following drug perturbation
Measurement: gene expression by RNA-seq

Canagliflozin (hemihydrate) perturbation in SNU-423 cell line (Tahoe Therapeutics)

Increased expression (100):
FTH1 SPARC AKAP12 HDAC9 STC1 HSP90AB1 KMT2E VEGFA CDK19 ADM HLA-E ZFP36L1 JMJD1C P4HA1 CREBRF BTG1 IRAK2 AKAP9 GOLGA4 RABGEF1 IMMP2L MSN PLIN2 VIM STC2
RC3H1 PHF21A ESYT2 PCBP2 HERC4 VMP1 JUN RND3 ATP13A3 PRRC2C TMEM14B DOCK5 PPP1R12A MICU1 SNX3 RAB7A SEC24A EEA1 HILPDA BRD2 BNIP3 LRRFIP1 NPM1 PPP1R15A MXI1
GPBP1 EGR1 OSBPL8 KCNMA1 OFD1 EGFR SCARB1 SPSB1 TMF1 XIAP LYST LOX RBM3 NAMPT MBNL1 MYO9A ARIH1 CITED2 HMGA2 RNASEH2A FNBP4 COPA ZNF292 CSNK1A1 IBTK
TIMP2 DDIT4 SERINC1 PAG1 PIAS1 ARHGAP5 UBAP2 UBA6 CHD1 SMG6 P4HB AUH MCL1 ABI3BP FLNB UBE2B NFAT5 ARRDC3 PLOD2 BCL6 LOC102724023 KMT2C SRRM1 RPL3 KDM2A

Decreased expression (100):
DCBLD2 FN1 TRIO TMSB10 HLA-B NAV2 CD44 GAPDH ITGB1 COL6A3 FNDC3B AHNAK PGK1 HSPA5 PARP14 STAT1 BICC1 SOD2 HNRNPA2B1 EXT1 SMAD3 THBS1 IFIT2 MARCKS HIF1A
TNS3 ANXA2 LOC112694756 RPLP2 RIGI TPT1 ZNFX1 FRMD4A CENPF NHS RRBP1 HNRNPH1 IFIT3 MKI67 ANLN RNF213 RTN4 RPS24 TENT5A NAV1 ABCA1 RPL35A KDM3A QKI IQCJ-SCHIP1
TGFBI OSMR MX1 TOP2A RPL26 RPS6 TPM1 AFDN RPL37A TUBB DDX60L RBM39 PHLDB2 IL1RAPL1 DEK RPL32 PKM RPL36 SPAG9 PPARD ANKRD1 LOXL2 ARF4 RPLP1 HLA-C
RPS4X DENND5A ACSL4 PABPC1 KLF7 RPL11 RPL19 TAPBP OAS3 KLHL5 DDX17 TNIP1 IER3 PHIP TBL1XR1 ADAM12 RPL4 ADAR PLSCR1 TXNRD1 AP2B1 YBX1 SDK1 ACTG1 SAMHD1
